Gene list: A549 TGX-221 100NM 24H
Species: Homo sapiens
Database: Enrichr library Sciplex Drug Perturbation Signatures 2025
Set type: genes differentially expressed after treatment with a drug or compound
Resource: https://jaspar.elixir.no/

Up-regulated or higher (500):
MIS18BP1, ARHGAP24, KIAA1549, NACA, RPL23A, COPE, ATL3, CYP24A1, SMIM44, C1GALT1, RCC1, RAP1GAP, PCDH9, RBMS2, CTNNA1, SETBP1, PARD3, MLLT3, MCEE, KRT8, ARHGAP21, PTPRA, STXBP1, ZBTB38, PRR11,
RNF19A, SEC63, FIRRM, KPNB1, SGMS1, MYOF, BAZ2B, DCTN4, PRKCA, THADA, B3GALNT2, TCF7L2, HILPDA, LRRC41, RPF2, CRK, AHR, MED13L, COPB1, RSRC1, RC3H2, ARHGAP18, UTY, CYRIB, MNAT1,
MAP2K5, GCLM, PI4KA, SMG1, ZFHX3, ALDH3A2, STK24, S100A6, EPC1, ZDHHC5, JADE1, GRIN2B, KCMF1, STK38, RPL27A, FAM81A, MAST2, EGLN1, TFCP2, TENT4A, VPS72, IL6R, USP42, MRPS5, TBC1D5,
CLIP1, PTPRM, ADD1, NRIP1, GRB2, ARHGAP35, L2HGDH, MASTL, NOL4L, QTRT2, GLIS3, IKBKB, MYO1E, CAMKMT, TOMM40, NRDC, EPS15, PLEKHA5, IGSF11, UHRF2, SYNJ2, LGALS3BP, TTC33, GTSE1, ZNF143,
SZRD1, PPP2R5E, ZZZ3, PYGB, SMYD3, RPRD2, ABTB3, NBEA, OSBPL10, NCKAP1, RTN3, CROT, PAPPA, TNFRSF10A, VGLL4, REPS1, MBD4, RFX7, PDS5A, DNM2, MRPL3, CAP1, NUAK2, DHX9, STAT1,
MFHAS1, RAB2B, ABHD18, GBE1, TRMT2B, SNX8, DDX46, PDCD7, CLASP1, PALS2, PLCH1, CMSS1, BBX, SACK1D, SLC67A2, WDR35, TM7SF3, ITPR3, TMEM209, PLPP2, MORC4, PTGES3, ANAPC5, PSMA1, WWC1,
SFMBT2, SPG11, CHCHD2, CPSF1, MYCBP2, DCBLD1, GOLM2, UBTF, MYL6, TOPBP1, CYP4F3, DNAJC7, RPS15, WASF2, ENO1, TMED5, CENPF, TASOR2, SLC3A2, ANXA4, RHOBTB1, CTSA, PTPRK, USP25, RBBP4,
TRMT10B, PIAS1, MAPKAPK5, ELF3, UBE2R2, EEPD1, DIDO1, GUCY1A2, PRC1, SEPTIN7, TAF2, CDCA4, ZNRF2, LSM14A, KRIT1, ITFG1, BLTP1, SAPCD2, UBB, PPP3CC, TNS3, KIF14, ABCC1, CDK6, CSTF3,
TRAPPC9, MAP7, FBXO21, PDHX, ERCC6L2, NRP1, FASN, NCOR1, PRDM10, LOC112694756, ZBED5, DNMT1, NR3C1, PUM2, NFIB, FBXO9, TNPO2, ACSL3, NDUFA3, ELAVL4, HJURP, MATN2, PPP3CA, KARS1, GATAD2B,
CPA6, ETHE1, AUTS2, AFG2A, AXIN1, DCTN1, DAND5, MRPS18B, DIAPH1, ANKLE2, PKM, RBSN, EPRS1, GCN1, EIF3I, EXOC4, AP1B1, EHBP1, RAD9A, NFIA, HSPB1, S100A4, AAAS, ZNF254, MRPL30,
NDUFAB1, ABLIM1, GTF2A1, SMG6, MEGF9, H2AZ2, HACE1, BRIP1, SNX29, TPX2, SUMF2, PLK1, LARGE1, IVD, NDUFAF2, CINP, DNM1, SLC25A13, BTBD2, SAE1, USP37, PLXNA2, AP1S3, ADAR, PARK7,
BRMS1L, TOP2A, RALGPS2, GGA2, MBNL1, TYW5, MYH10, TMEM135, SSH2, LMNA, FBXO34, CKAP5, PUM1, ACVR1, PSMD4, CPLX2, TTC28, DPP8, DIP2C, PAIP2, PTPN12, TNKS2, CUEDC2, RFWD3, MICU1,
IGF1R, NDUFAF6, NDUFS8, XPO1, TANGO6, ZNF407, SOCS6, SP3, AMOTL1, MRI1, AFAP1, AKR1B10, OSMR, BSG, NBAS, NDUFS1, GNPDA1, PARD6B, OXNAD1, ASAP1, PRR14L, SUSD1, PRRC2B, ST3GAL2, ZXDC,
PDE7B, PREPL, BPTF, HSP90AA1, ARRB1, ZMYND8, SASH1, UACA, MARCHF5, PAFAH1B1, RPS6KA3, KCTD1, TAF15, MAGED1, GINS1, PDE4D, ALDH3A1, TRAP1, RAB10, RFC4, ATAD2B, DPYSL2, NUFIP2, AOPEP, LCOR,
LRRFIP1, ACOT7, WDFY2, LPP, KIAA0753, PLPP1, DENND1A, CRIM1, VAV2, TEAD1, MAML3, ANO5, PNPLA8, SPHK2, UBE2K, ATG10, FAM193A, ACACA, PIP5K1A, KYNU, CCAR1, PTPRF, PRMT1, VPS4B, HIF1A,
NAMPT, INO80D, IRS1, PRKAR2A, EAPP, GPC6, ATL2, ITGB1BP1, AKR1C2, XPR1, SMAD6, STARD13, MYO9B, AHNAK2, EXOC6, RAB40C, TMPO, AKR1C1, UPF3A, VPS45, NUP54, TGIF1, MUC5AC, GREB1, LRP1B,
PHACTR4, SHARPIN, GRB14, CAMK2D, CLCN5, SERP1, MCM10, R3HDM2, MRPL12, PPP4R2, GSK3B, LRRC23, AGO2, TNRC6A, MKI67, ZFR, GDNF, AUP1, NEDD4L, NUP153, CDC25B, BCL2L1, PPIG, TRIO, SETDB1,
PBX3, WDR62, DSCAM, ANO6, KIF3C, TMCC1, CCDC14, CEPT1, MSI2, NEIL3, SSRP1, MAML2, CLASP2, LMTK2, PLAAT3, NIPBL, MLPH, RIOX2, INTS9, TMSB4X, RHEB, AKAP13, DIP2B, SELENOI, ZRANB3,
KATNBL1, DIAPH3, INAVA, NT5DC1, ZFPL1, AGAP1, KIAA0232, DCBLD2, HPRT1, MAP4K5, DCTPP1, GTF3C1, CD2AP, WAC, MYO10, NUP214, MKLN1, DNM1L, SLC25A12, SMURF1, RPL11, BABAM2, ADGRV1, MTIF2, MAN2B1,
ARPP19, TXN2, TRMU, SSBP2, PBX1, KIF11, KRT81, GAPDH, MARCHF6, UTP18, FLNB, CBX5, EYA3, TMTC2, ISG20L2, MAP3K21, ADAM10, COX8A, POU2F1, RTN4, FOXM1, SUPT16H, ZBTB20, NUSAP1, ARB2A

Down-regulated or lower (499):
AAGAB, AAK1, AARS1, ABCC2, ABCC3, ABHD3, ACBD3, ACBD6, ADAM17, ADGRG6, AFDN, AGFG1, AGR2, AKAP12, AKT2, AKT3, ALDH1A1, ALDH2, ANK3, AP2A2, APPBP2, APPL2, APRT, ARF4, ARHGAP26,
ARHGEF28, ARID1B, ARID2, ARL15, ASCC3, ASPH, ATM, ATP1B3, ATP2A2, ATRX, ATXN2, ATXN3, AVPI1, B4GALT1, B4GALT5, BAZ1A, BAZ1B, BAZ2A, BICC1, BICDL1, BIRC6, BMPR1B, BOD1L1, BRAF, BTBD7,
C2CD3, CACNA1D, CAMK2N1, CANX, CAPNS1, CCDC91, CD151, CD59, CD81, CDC16, CDR2, CEACAM6, CEBPZ, CEP152, CEP170, CEP350, CEP95, CHD1, CHD4, CHFR, CLDN2, CLIP2, CLIP4, CLNS1A, CLU,
CMIP, CNKSR3, CNNM1, CNOT2, CNOT4, CNTN1, CNTNAP3B, COPA, CORO2A, COTL1, COX7A2, CP, CPT1A, CREBBP, CRTC3, CSNK1A1, CSTPP1, CTBP2, CTDSP1, CUL3, CUX1, CYB5B, CYP2S1, DAG1, DENND11,
DHDDS, DHRS3, DHTKD1, DLGAP3, DNAJC1, DOCK1, DOP1B, DSG2, DTNB, EEF1D, EEIG1, EFNA5, EGFR, EGR1, EIF4G3, ELOF1, EML4, EMP2, EPHX1, ERBIN, ERC2, ERCC3, ERRFI1, ESCO1, ESYT2,
ETFB, EVA1C, EZR, FADS2, FAM107B, FAM13B, FAM168A, FASTKD2, FBXL17, FBXL2, FBXW8, FCGBP, FCHSD2, FGA, FGG, FHIT, FLNA, FLVCR1, FN1, FNBP1L, FNDC3B, FOSL1, FOSL2, FOXP1, FTL,
FTO, GABRB3, GALM, GALNT1, GALNT10, GANAB, GAREM1, GCNT2, GFOD2, GIPC1, GLG1, GLYR1, GMCL1, GNAS, GNB1, GOLGA3, GOLGA4, GOLPH3L, GPCPD1, GPRIN3, GRAMD1A, GRAMD1B, GRN, GSE1, GTF2IRD1,
HDGFL3, HDLBP, HECW1, HIBADH, HIP1, HLCS, HM13, HNRNPC, HNRNPUL1, HOOK3, HP1BP3, IER3, IGF2BP1, IGF2BP2, IGF2BP3, IGFBP3, IL6ST, IREB2, ITGA3, ITGB1, ITGB4, ITGB5, ITPR2, ITPRIPL2, IWS1,
JAZF1, JMJD1C, JUP, KDM5A, KHDC4, KIAA1958, KIF3B, KIZ, KLHL8, KMT2C, KMT5B, LAMC1, LDHA, LPGAT1, LRP12, LRP5, LRPPRC, MACROH2A1, MAGI2, MAP3K14, MAP3K20, MARK2, MAVS, MCTP1, MEF2A,
MELTF, METTL16, MGRN1, MGST3, MIA3, MLLT6, MLXIP, MMP24OS, MPZL1, MRTFA, MSN, MSRB3, MTDH, MTFMT, MTHFD1L, MTUS1, MUC5B, MYO19, MYO1D, N4BP2, N4BP2L2, NCOA2, NCOA3, NCOA7, NCOR2,
NECTIN2, NEDD4, NFAT5, NFATC2IP, NFE2L1, NFE2L2, NHP2, NINL, NIPA1, NLK, NME7, NNMT, NPLOC4, NR2C2, NR2F2, NRG1, NSD2, NT5C2, NUMB, NUP98, OSGIN2, P3H4, PALLD, PALS1, PAQR5,
PAWR, PCDHB16, PCED1B, PCNX1, PCYOX1, PDE10A, PDE3A, PDE8A, PDLIM5, PFN1, PGAP1, PGM2L1, PHF21A, PHGDH, PHLPP2, PIK3C2A, PIKFYVE, PIP4K2A, PITPNA, PITPNC1, PLA2G4A, PLCB4, PLD3, PLEKHA6, PLEKHA7,
PLEKHG2, PM20D1, PMM2, PNPT1, POC1B, POFUT3, POM121, PON2, POTEF, PPARA, PPHLN1, PPM1D, PRKAR1B, PRKD2, PRPF3, PRPF6, PRPF8, PSD3, PSEN1, PSMD5, PSMF1, PTER, PTGR1, PTGS2, PTPN4,
PTPN9, PTPRJ, QRICH1, R3HDM1, RAB7A, RAD18, RAP1B, RARRES1, RASAL2, RBFOX2, RBFOX3, RBL1, RBM14-RBM4, RBM39, RBM47, RBM6, RHOA, RHOBTB3, RHOF, RHPN2, RICTOR, RIN2, RIOK3, RNF10, RNF145,
ROBO1, RPL15, RPL19, RPL23, RPL3, RPL32, RPL35, RPLP1, RPN2, RPS11, RPS14, RPS2, RPS24, RPS7, RPS8, RSBN1L, RSL24D1, RUSC2, SCAF11, SCAMP3, SCD, SEC13, SEC16A, SEC24B, SEM1,
SERPINE1, SETD5, SF3B1, SF3B3, SH3RF1, SHANK2, SHLD2, SKI, SKIL, SLC12A2, SLC16A4, SLC1A5, SLC22A3, SLC23A1, SLC25A3, SLC25A37, SLC35E3, SLC35F3, SLC38A2, SLC41A2, SLC47A1, SLC4A7, SLC7A11, SLC7A5, SLC9A7,
SMAD2, SMAD5, SMCHD1, SMG7, SMOX, SNAP25, SOS1, SPACA6, SPINT2, SQSTM1, SRBD1, SRP54, SRRM1, SRRM2, STAT3, STK39, STRN3, SUPT6H, SVIL, SYAP1, SYCP2, SYNE2, SYNGAP1, SYNGR2, TAF1,
TARBP1, TAX1BP1, TBC1D17, TBC1D8, TBK1, TCP1, TECPR2, TFPI, TGOLN2, THOC2, THRB, THSD4, TKT, TLK1, TM4SF20, TM9SF3, TM9SF4, TMBIM6, TMEM117, TNPO1, TNS4, TP53BP1, TPT1, TRA2A, TRAF3,
TRIP12, TRPC1, TRPM7, TTC17, TTL, TXLNG, TXNRD1, UBE2B, UBE3C, UBL4A, UBP1, UBR3, UCK2, UGGT1, UGGT2, UNC93B1, UQCRC1, URB1, USP3, USP32, USP34, USP47, USP53, UVRAG, VIRMA,
VMP1, VPS13B, VPS13C, VPS35L, VSIG10, WASHC4, WDFY3, WDR72, WIPF1, WWOX, XPO7, XRN2, YWHAE, YWHAQ, ZC3HAV1, ZCCHC7, ZDHHC17, ZFYVE16, ZFYVE9, ZKSCAN1, ZMAT4, ZMYM2, ZNF638, ZSWIM6
